CZC-25146
Homo sapiens, Enrichr library Proteomics Drug Atlas 2023

Set type: proteins whose abundance changes after treatment with a compound
Resource: https://www.nature.com/articles/s41587-022-01539-0

Up-regulated or higher (147):
- ABHD5 (abhydrolase domain containing 5, lysophosphatidic acid acyltransferase)
- ANKRD26 (ankyrin repeat domain 26)
- AP5S1 (adaptor related protein complex 5 subunit sigma 1)
- ARHGAP11A (Rho GTPase activating protein 11A)
- ARHGEF39 (Rho guanine nucleotide exchange factor 39)
- ARL4A (ARF like GTPase 4A)
- ASPM (assembly factor for spindle microtubules)
- ATXN7L2 (ataxin 7 like 2)
- AURKA (aurora kinase A)
- AURKB (aurora kinase B)
- AXL (AXL receptor tyrosine kinase)
- BBS10 (Bardet-Biedl syndrome 10)
- BLM (BLM RecQ like helicase)
- BNIP2 (BCL2 interacting protein 2)
- CCDC102A (coiled-coil domain containing 102A)
- CCDC14 (coiled-coil domain containing 14)
- CCDC57 (coiled-coil domain containing 57)
- CCDC82 (coiled-coil domain containing 82)
- CCNB1 (cyclin B1)
- CCNYL1 (cyclin Y like 1)
- CDCA8 (cell division cycle associated 8)
- CDKN1A (cyclin dependent kinase inhibitor 1A)
- CDPF1 (cysteine rich DPF motif domain containing 1)
- CENPF (centromere protein F)
- CEP89 (centrosomal protein 89)
- CKAP2 (cytoskeleton associated protein 2)
- CKAP2L (cytoskeleton associated protein 2L)
- CLCN5 (Cl-/H+ antiporter 5)
- CLK1 (CDC like kinase 1)
- CLK4 (CDC like kinase 4)
- COL13A1 (collagen type XIII alpha 1 chain)
- COQ8A (coenzyme Q8A)
- COX19 (cytochrome c oxidase assembly factor COX19)
- CST6 (cystatin E/M)
- DIPK1B (divergent protein kinase domain 1B)
- DKK1 (dickkopf Wnt signaling pathway inhibitor 1)
- DMTF1 (cyclin D binding myb like transcription factor 1)
- DOCK4 (dedicator of cytokinesis 4)
- DUSP4 (dual specificity phosphatase 4)
- DUSP6 (dual specificity phosphatase 6)
- EGR1 (early growth response 1)
- FAN1 (FANCD2 and FANCI associated nuclease 1)
- FBN3 (fibrillin 3)
- FBXO17 (F-box protein 17)
- FBXO46 (F-box protein 46)
- FITM2 (fat storage inducing transmembrane protein 2)
- FIZ1 (FLT3 interacting zinc finger 1)
- FOXM1 (forkhead box M1)
- GAS6 (growth arrest specific 6)
- GATA6 (GATA binding protein 6)
- GLMP (glycosylated lysosomal membrane protein)
- GTSE1 (G2 and S-phase expressed 1)
- GXYLT1 (glucoside xylosyltransferase 1)
- HJURP (Holliday junction recognition protein)
- INCENP (inner centromere protein)
- ING2 (inhibitor of growth family member 2)
- IRS2 (insulin receptor substrate 2)
- ITGB3BP (integrin subunit beta 3 binding protein)
- ITGB4 (integrin subunit beta 4)
- ITPRIP (inositol 1,4,5-trisphosphate receptor interacting protein)
- KDM4C (lysine demethylase 4C)
- KIF18A (kinesin family member 18A)
- KIF18B (kinesin family member 18B)
- KIF20A (kinesin family member 20A)
- KIFC1 (kinesin family member C1)
- KLF4 (KLF transcription factor 4)
- KLHL20 (kelch like family member 20)
- KLK6 (kallikrein related peptidase 6)
- KMT2C (lysine methyltransferase 2C)
- KMT2E (lysine methyltransferase 2E (inactive))
- MCOLN3 (mucolipin TRP cation channel 3)
- MDM2 (MDM2 proto-oncogene)
- MFGE8 (milk fat globule EGF and factor V/VIII domain containing)
- MIS18BP1 (MIS18 binding protein 1)
- MORF4L2 (mortality factor 4 like 2)
- MT2A (metallothionein 2A)
- MYH15 (myosin heavy chain 15)
- NAB2 (NGFI-A binding protein 2)
- NAF1 (nuclear assembly factor 1 ribonucleoprotein)
- NEK2 (NIMA related kinase 2)
- NOVA1 (NOVA alternative splicing regulator 1)
- NR4A2 (nuclear receptor subfamily 4 group A member 2)
- NT5E (5'-nucleotidase ecto)
- NUSAP1 (nucleolar and spindle associated protein 1)
- PCGF6 (polycomb group ring finger 6)
- PDCD4 (programmed cell death 4)
- PDE2A (phosphodiesterase 2A)
- PDLIM5 (PDZ and LIM domain 5)
- PIMREG (PICALM interacting mitotic regulator)
- PITPNC1 (phosphatidylinositol transfer protein cytoplasmic 1)
- PLIN2 (perilipin 2)
- PLK1 (polo like kinase 1)
- PLK2 (polo like kinase 2)
- PLK4 (polo like kinase 4)
- PRC1 (protein regulator of cytokinesis 1)
- PTPN18 (protein tyrosine phosphatase non-receptor type 18)
- REXO5 (RNA exonuclease 5)
- RFWD3 (ring finger and WD repeat domain 3)
- RNF111 (ring finger protein 111)
- RRP7A (ribosomal RNA processing 7 homolog A)
- SAXO6 (stabilizer of axonemal microtubules 6)
- SERPINE1 (serpin family E member 1)
- SERPINI1 (serpin family I member 1)
- SETDB2 (SET domain bifurcated histone lysine methyltransferase 2)
- SF1 (splicing factor 1)
- SF3A2 (splicing factor 3a subunit 2)
- SFI1 (SFI1 centrin binding protein)
- SGO1 (shugoshin 1)
- SGO2 (shugoshin 2)
- SIDT2 (SID1 transmembrane family member 2)
- SIMC1 (SUMO interacting motifs containing 1)
- SLC35F3 (solute carrier family 35 member F3)
- SLC3A2 (solute carrier family 3 member 2)
- SMTN (smoothelin)
- SMURF2 (SMAD specific E3 ubiquitin protein ligase 2)
- SOCS2 (suppressor of cytokine signaling 2)
- SOX13 (SRY-box transcription factor 13)
- SPATA13 (spermatogenesis associated 13)
- SPOP (speckle type BTB/POZ protein)
- TGM2 (transglutaminase 2)
- TIMP1 (TIMP metallopeptidase inhibitor 1)
- TIMP3 (TIMP metallopeptidase inhibitor 3)
- TINAGL1 (tubulointerstitial nephritis antigen like 1)
- TNS2 (tensin 2)
- TNS4 (tensin 4)
- TOP2A (DNA topoisomerase II alpha)
- TP53 (tumor protein p53)
- TPX2 (TPX2 microtubule nucleation factor)
- TRMT61A (tRNA methyltransferase 61A)
- TROAP (trophinin associated protein)
- TTLL4 (tubulin tyrosine ligase like 4)
- UBE2C (ubiquitin conjugating enzyme E2 C)
- USP43 (ubiquitin specific peptidase 43)
- VAMP3 (vesicle associated membrane protein 3)
- WNT16 (Wnt family member 16)
- XBP1 (X-box binding protein 1)
- XDH (xanthine dehydrogenase)
- YAF2 (YY1 associated factor 2)
- ZFYVE28 (zinc finger FYVE-type containing 28)
- ZG16B (zymogen granule protein 16B)
- ZKSCAN4 (zinc finger with KRAB and SCAN domains 4)
- ZNF124 (zinc finger protein 124)
- ZNF444 (zinc finger protein 444)
- ZNF561 (zinc finger protein 561)
- ZNF696 (zinc finger protein 696)
- ZNF805 (zinc finger protein 805)
- ZNF888 (zinc finger protein 888)

Down-regulated or lower (147):
- TCTN3 (tectonic family member 3)
- TANC2 (tetratricopeptide repeat, ankyrin repeat and coiled-coil containing 2)
- TMEM129 (transmembrane protein 129, E3 ubiquitin ligase)
- NEBL (nebulette)
- TM7SF2 (transmembrane 7 superfamily member 2)
- LRP11 (LDL receptor related protein 11)
- PCSK9 (proprotein convertase subtilisin/kexin type 9)
- RAVER2 (ribonucleoprotein, PTB binding 2)
- RAB3D (RAB3D, member RAS oncogene family)
- SMAD1 (SMAD family member 1)
- CLDND1 (claudin domain containing 1)
- BAIAP2 (BAR/IMD domain containing adaptor protein 2)
- PDLIM2 (PDZ and LIM domain 2)
- STMN1 (stathmin 1)
- TOMM40L (translocase of outer mitochondrial membrane 40 like)
- NKX2-8 (NK2 homeobox 8)
- JUN (Jun proto-oncogene, AP-1 transcription factor subunit)
- CLCN2 (chloride voltage-gated channel 2)
- MGST1 (microsomal glutathione S-transferase 1)
- TCTN2 (tectonic family member 2)
- FUNDC1 (FUN14 domain containing 1)
- ZIC5 (Zic family zinc finger 5)
- ZMAT5 (zinc finger matrin-type 5)
- TBC1D12 (TBC1 domain family member 12)
- SLC67A1 (solute carrier family 67 member 1)
- BHLHA15 (basic helix-loop-helix family member a15)
- TMEM263 (transmembrane protein 263)
- ZNF14 (zinc finger protein 14)
- FOXJ2 (forkhead box J2)
- TNKS2 (tankyrase 2)
- ALDH1A1 (aldehyde dehydrogenase 1 family member A1)
- IKBKG (inhibitor of nuclear factor kappa B kinase regulatory subunit gamma)
- TNK1 (tyrosine kinase non receptor 1)
- MCAM (melanoma cell adhesion molecule)
- TYW2 (tRNA wybutosine-synthesizing protein 2)
- KIAA0232 (KIAA0232)
- BAHCC1 (BAH domain and coiled-coil containing 1)
- NFE2L1 (NFE2 like bZIP transcription factor 1)
- TMEM131L (transmembrane 131 like)
- GLI4 (GLI family zinc finger 4)
- SPHK2 (sphingosine kinase 2)
- RNF146 (ring finger protein 146)
- MATR3 (matrin 3)
- JPT1 (Jupiter microtubule associated homolog 1)
- ABCC5 (ATP binding cassette subfamily C member 5)
- BBS9 (Bardet-Biedl syndrome 9)
- APOB (apolipoprotein B)
- SYTL2 (synaptotagmin like 2)
- MAP1B (microtubule associated protein 1B)
- CCN3 (cellular communication network factor 3)
- GJC1 (gap junction protein gamma 1)
- MARCHF6 (membrane associated ring-CH-type finger 6)
- ZNF397 (zinc finger protein 397)
- SPC24 (SPC24 component of NDC80 kinetochore complex)
- TMEM179B (transmembrane protein 179B)
- VEZT (vezatin, adherens junctions transmembrane protein)
- PPP2R3A (protein phosphatase 2 regulatory subunit B''alpha)
- ZFAT (zinc finger and AT-hook domain containing)
- USP27X (ubiquitin specific peptidase 27 X-linked)
- EPB41 (erythrocyte membrane protein band 4.1)
- PPM1H (protein phosphatase, Mg2+/Mn2+ dependent 1H)
- CDR2L (cerebellar degeneration related protein 2 like)
- HNRNPU (heterogeneous nuclear ribonucleoprotein U)
- ROGDI (rogdi atypical leucine zipper)
- ZNF672 (zinc finger protein 672)
- IFIT1 (interferon induced protein with tetratricopeptide repeats 1)
- SCD (stearoyl-CoA desaturase)
- TMEM185B (transmembrane protein 185B)
- TIPE1 (TNF alpha induced protein 8 like 1)
- JAG1 (jagged canonical Notch ligand 1)
- LMBRD1 (LMBR1 domain containing 1)
- EML1 (EMAP like 1)
- CGNL1 (cingulin like 1)
- PCSK5 (proprotein convertase subtilisin/kexin type 5)
- BTN2A1 (butyrophilin subfamily 2 member A1)
- FZD3 (frizzled class receptor 3)
- NIN (ninein)
- STMN2 (stathmin 2)
- MARCHF7 (membrane associated ring-CH-type finger 7)
- DHRS3 (dehydrogenase/reductase 3)
- NHEJ1 (non-homologous end joining factor 1)
- LMTK2 (lemur tail kinase 2)
- TMCC3 (transmembrane and coiled-coil domain family 3)
- HELQ (helicase, POLQ like)
- PPL (periplakin)
- NUCB2 (nucleobindin 2)
- MTMR4 (myotubularin related protein 4)
- S100A5 (S100 calcium binding protein A5)
- HMGCS1 (3-hydroxy-3-methylglutaryl-CoA synthase 1)
- MSMO1 (methylsterol monooxygenase 1)
- DLG1 (discs large MAGUK scaffold protein 1)
- ATF3 (activating transcription factor 3)
- CEP120 (centrosomal protein 120)
- SDC1 (syndecan 1)
- B4GALT5 (beta-1,4-galactosyltransferase 5)
- CALCOCO2 (calcium binding and coiled-coil domain 2)
- DAAM1 (dishevelled associated activator of morphogenesis 1)
- DSE (dermatan sulfate epimerase)
- FADS1 (fatty acid desaturase 1)
- ZNF180 (zinc finger protein 180)
- SRCIN1 (SRC kinase signaling inhibitor 1)
- ARG2 (arginase 2)
- MICA (MHC class I polypeptide-related sequence A)
- TMEM51 (transmembrane protein 51)
- NAGS (N-acetylglutamate synthase)
- TIMM10B (translocase of inner mitochondrial membrane 10B)
- MYCBP (MYC binding protein)
- FDFT1 (farnesyl-diphosphate farnesyltransferase 1)
- SQSTM1 (sequestosome 1)
- ABCA3 (ATP binding cassette subfamily A member 3)
- TAX1BP1 (Tax1 binding protein 1)
- PCDH1 (protocadherin 1)
- VWA1 (von Willebrand factor A domain containing 1)
- SNCA (synuclein alpha)
- CDC42EP2 (CDC42 effector protein 2)
- DES (desmin)
- FGFBP1 (fibroblast growth factor binding protein 1)
- SQLE (squalene epoxidase)
- CNTN1 (contactin 1)
- RAET1G (retinoic acid early transcript 1G)
- SCARA3 (scavenger receptor class A member 3)
- TENT4A (terminal nucleotidyltransferase 4A)
- IFIT3 (interferon induced protein with tetratricopeptide repeats 3)
- EPDR1 (ependymin related 1)
- ABCB1 (ATP binding cassette subfamily B member 1)
- PTPRD (protein tyrosine phosphatase receptor type D)
- MICB (MHC class I polypeptide-related sequence B)
- PSMC1 (proteasome 26S subunit, ATPase 1)
- DCHS1 (dachsous cadherin-related 1)
- SNTA1 (syntrophin alpha 1)
- TTC39A (tetratricopeptide repeat domain 39A)
- DIXDC1 (DIX domain containing 1)
- PFDN4 (prefoldin subunit 4)
- DNMT3B (DNA methyltransferase 3 beta)
- SEMA3F (semaphorin 3F)
- UBE2L6 (ubiquitin conjugating enzyme E2 L6)
- ZFHX4 (zinc finger homeobox 4)
- ZNF12 (zinc finger protein 12)
- KIF1B (kinesin family member 1B)
- ENSA (endosulfine alpha)
- MARCKSL1 (MARCKS like 1)
- CUEDC1 (CUE domain containing 1)
- RNASEH2C (ribonuclease H2 subunit C)
- LASP1 (LIM and SH3 protein 1)
- LAMA3 (laminin subunit alpha 3)
- ELF3 (E74 like ETS transcription factor 3)
- PDE5A (phosphodiesterase 5A)
